BE-90-YK54_0.01uM
Homo sapiens, Harmonizome dataset NIBR DRUG-seq U2OS MoA Box Gene Expression Profiles

Dose=0.01uM, 7-Methoxy-2-oxo-8-propyl-2H-chromene-3-carboxylic acid (4-aminomethyl-phenyl)-amide, Lysophospholipid edg1 (S1P1) Receptor Agonists targeting S1PR1 (Novartis, 16752744)

Link: https://pubchem.ncbi.nlm.nih.gov/compound/16752744
Set type: drug perturbation
Association: gene-drug perturbation associations by differential expression of gene following drug perturbation
Measurement: gene expression by RNA-seq

Increased expression (17):
RPS5 RPS18 C19orf33 RPL28 COX8A RPS15 RPL18 RPLP2 NDUFA3 SELENOW RPL18A VPS28 RPL41 GAPDH TBCB RPLP1 PDXK

Decreased expression (10):
NFKBIA RXYLT1 LRRC37B RPL11 SPG21 TMEM50B AZIN1 TOP2B CAMSAP2 WTAP
